Organism: Homo sapiens
Source: Enrichr library Disease Perturbations from GEO
Set type: genes differentially expressed in disease samples or models against controls
Resource: http://www.ncbi.nlm.nih.gov/geo/

Up-regulated or higher (437):
A2M, ABCF1, ACP3, ACTB, ACTN4, ACTR3, AKR1B10, ALDH2, ALDOA, ALOX12B, ANXA1, ANXA2, ANXA5, ANXA7, AQP3, ARF4, ARG1, ARL5A, ARL8B, ARPC2, ARPC3, ARPC5L, ATF4, ATP1B3, ATP5F1A,
ATP5F1E, ATP5ME, ATP5MF, ATP5PB, ATP5PD, ATP6V1A, ATP6V1B2, B2M, BEX3, BLMH, BLOC1S5, BTF3, BZW2, CA2, CALM1, CALM2, CALML3, CALML5, CAP1, CAPG, CAPZA1, CCL18, CCL27, CCT2, CCT3,
CD24, CD44, CD63, CD9, CDH1, CDIPT, CDSN, CEBPB, CFL1, CKAP4, CKMT1A, CLCA2, CLEC2B, CLIC1, CLTB, CMTM6, COL6A3, COX6B1, COX7A2, COX7B, COX7C, COX8A, CPA4, CRCT1, CRYBG1,
CSDE1, CSNK1A1, CSNK2A2, CSNK2B, CST3, CSTA, CSTB, CTSA, CTSC, CTSV, CXADR, CYAT1, CYCS, DAAM1, DBI, DDX21, DDX3X, DDX5, DEFB4A, DSC1, DSC3, DSG1, DSP, DSTN, DUSP14,
DUT, DYNLL1, EEF1B2, EEF1G, EIF3F, EIF3I, EIF4A1, EIF4A3, EIF4G2, EIF4H, EIF5, EIF6, ENO1, ENSA, EPHX3, ERH, FABP5, FAM162A, FBN1, FGFBP1, FLG, FSTL1, FXYD3, GALNT6, GAPDH,
GARS1, GFUS, GGCT, GGH, GJA1, GLTP, GNAI3, GNG12, GNG5, GPR87, GPX3, GSTA4, GSTO1, GSTP1, GTF2IP1, GTF3A, H2AZ1, H3-3B, H3P6, H4C3, HAL, HBB, HCAR3, HDGF, HIGD1A,
HINT1, HLA-A, HLA-B, HLA-C, HLA-DPA1, HLA-DPB1, HLA-DRB1, HLA-DRB5, HMGB1, HMGB2, HMGN2, HNRNPA1, HNRNPA1P10, HNRNPA2B1, HNRNPAB, HNRNPH1, HNRNPK, HSD17B12, HSPA1B, HSPA5, HSPA8, IDE, IER2, IFI27, IFITM1,
IFITM2, IGFBP3, IGFBP4, IGHG1, IGKC, IGL, IGLC7, IGLV1-44, IL36G, IL36RN, IMPA2, ITM2B, IVL, JTB, JUP, KCMF1, KLK5, KLK7, KLK8, KPNA2, KPNB1, KRT1, KRT16, KRT17, KRT23,
KRT5, KRT6A, KRT6B, KRT6C, KRT9, KTN1, LAD1, LAMP1, LAPTM4A, LDHA, LGALS7B, LIMA1, LMNA, LOC100505584, LOC652493, LOC728825, LY6D, LY6G6C, LYPD3, LYPLA1, MACROH2A1, MAFB, MAP7D1, MAPK13, MAPK6,
MIF, MKNK2, MMADHC, MMP1, MORF4L1, MORF4L2, MSN, MT1E, MT1H, MT1HL1, MT2A, MYCBP2, MYL12B, MYL6, NBL1, NBPF10, NBPF15, NCOA4, NDEL1, NDUFAB1, NDUFS5, NFKBIA, NOP10, NPM1, NPTN,
NUCLEOLIN, OAZ1, ODC1, OLA1, OPHN1, P4HB, PA2G4, PABPC1, PABPC3, PARK7, PDLIM1, PDZK1IP1, PERP, PFN1, PGAM1, PGK1, PI3, PIM1, PKM, PKP1, PKP3, PLA2G2A, PLBD1, PLP2, PLS3,
PLSCR3, PLTP, PNP, POMP, PPA1, PPIA, PPL, PPP2CA, PPP4R1, PRDX1, PRSS3, PSMA1, PSMA6, PSMB1, PSMB3, PSMC1, PSMC5, PSMD1, PSMD11, PSMD14, PSMD2, PSMD6, PSME1, PSME2, PTGS1,
PTMA, PTMAP5, PTTG1, PYCARD, R3HDM4, RAB11A, RAB25, RAB31, RAB5A, RAB5IF, RAB6C, RABAC1, RAC1, RALBP1, RAN, RBBP7, REXO2, RHOA, RLIM, RNH1, RPL11, RPL28, RPL39, RPL5, RPLP0,
RPLP0P6, RPN2, RPS13, RPS14P3, RPS25, RPS27A, RPS3, RPSA, RRAGC, RRM1, RRM2, S100A10, S100A11, S100A14, S100A2, S100A4, S100A6, S100A7, S100A8, S100A9, SARS1, SCD5, SDC1, SEC31B, SEC61B,
SEC61G, SELENOW, SEM1, SERBP1, SERPINB2, SERPINB3, SERPINB4, SERPINB5, SERPINE2, SET, SETP4, SF3B1, SF3B5, SFN, SGK1, SLC25A3, SLC25A5, SLC25A6, SLC38A2, SLC39A6, SLIRP, SLPI, SLURP1, SNRPB, SNRPG,
SPRR1A, SPRR1B, SPRR2B, SQOR, SRP9, SRSF2, SSR4, STRAP, SUB1, SULT2B1, SUMO2, TAGLN2, TGM3, THBS2, TIMM8B, TIMP1, TMA7, TMEM147, TMEM258, TMEM45A, TMEM59, TMSB10, TMSB4X, TPBG, TPI1,
TPPP3, TRIM29, TSPO, TUBA1A, TUBA1B, TUBA1C, TUBA4A, TUBB, TUBB3, TUBB4B, TUBB6, TUT7, TXN, TXNL1, TYRP1, U2AF1, UBA1, UBA52, UBB, UBE2D3, UBR4, UFD1, UQCRH, VAPA, VDAC2,
VPS4B, WBP1L, WDR26, XIST, XPO1, YARS1, YBX3, YWHAB, YWHAQ, YWHAZ, ZFP36, ZNF706

Down-regulated or lower (163):
PLIN2, RPL27A, DEFB1, RPS23, APOC1, MGST3, PEBP1, CYB5A, RPS27, NUPR1, RPS20, HMGCS1, MYLK, DHCR7, RPL32, KRT31, RPS29, ACSL1, ADIRF, PTPRO, TMEM97, ZNF395, RPS8, FABP7, RPL10A,
AKR1A1, EIF3CL, RPS9, CHI3L1, RPLP1, RPL6, MSMO1, MPC1, RPL30, NUAK1, RPL3, RPS14, RPL36, MYL9, RPS28, EEF1A1P9, RPL21, RPS16, RPS15, MYH11, PSAP, RPS7, ACP6, KRT10, PTGDS,
RPL8, LORICRIN, RPL23A, CNN1, ACAT2, APOE, NACA, ACSBG1, CXCL14, CRYAB, COL1A2, FADS1, APOD, RPL22, ELOVL5, RPS2, RPL35, RPL13AP6, AHNAK, RPLP2, RPS15A, BTG1, EIF3L, RPL13, CCN5,
RPL29, TXNIP, VIPR1, RPL41, MGP, RPL17, KRT2, SCGB1D2, CRAT, ALOX15B, TPT1, IER3, INSIG1, RPL38, RPS4Y1, FAR2, PNRC1, ASS1, RPS12, NOTCH2NLA, RPL15, CTSK, RPL18, HMGN3, AACS,
RXRA, HUWE1, RPL37, RPL36A, HSPB1, RPL9, HSD11B1, CYB5R3, JAG2, MSRB1, GPNMB, TAGLN, RPS11, PMP22, NPIPA1, RPL37A, RPL27, KRT14, FADS2, COL1A1, RPL19, MXRA7, RPL4, CST6, RPL13A,
NOP53, RPL34, FGFR3, RPL10, ECH1, GNPAT, RPL35A, PFDN5, CA6, FASN, ACTG2, AHNAK2, RPL23, RPS17, FDPS, RPL7A, PIP, RPS21, UBC, RPL12, RPS18, EEF1A1, RPS3A, FA2H, RPL31,
KRT15, CBX7, SCGB2A2, CLEC3B, ACTA2, VIM, GAL, RPS19, DCN, RPL7, TGFBI, RPS6, APMAP

Set: Eczema C0013595 human GSE6012 sample 268
Study: GSE6012
